Organism: Homo sapiens
Source: Harmonizome dataset CMAP Signatures of Differentially Expressed Genes for Small Molecules
Set type: small molecule perturbation
Association: gene-small molecule associations by differential expression of gene following small molecule perturbation
Measurement: gene expression by microarray

Increased expression (100):
ABCA7 ALDH1L1 AOC2 APOBEC3C ATXN2L B3GNT4 BHLHE40 BRD7P3 BRF1 CACNA1I CBFA2T2 CCDC71 CCL21 CCN1 CDC42 CFAP45 CFLAR CGA CLCN7 COL1A1 COL6A1 CORO7 CPLANE1 CREBZF DAPK2
DST DTNA EDA EDNRA EHD2 EML2 ENTPD3 EPS15L1 FCGBP FGF2 FPR1 FRMD4A FSCN1 FUT6 G3BP1 GK GLUD2 GLYR1 GM2A GPR21 HAMP IFIT1 IL9R KCNN1 KIF1C
LDLRAD4 LILRB2 LIN7B LINC00260 MAN1A2 MAN1C1 MC5R MDM2 MECOM METTL16 MMP24 MRTFA NCAM1 NFATC1 NMT1 NPFF NR6A1 OGFR OR2B6 OTULINL PCLO PDE3B PLAAT2 POFUT1 PPP3R1
PPP5C RASSF8 RB1 RPS6KA6 RUNX1 RUNX2 SAG SCGB1A1 SHOX2 SKI SLC25A21 SORBS3 SPTBN1 STX7 TAS2R10 TFPI THNSL2 TICAM1 TNFRSF8 TRBC1 TSPAN9 UCHL1 WNK1 XDH ZNF253

Decreased expression (100):
- ACTL8 (actin like 8)
- ADAP2 (ArfGAP with dual PH domains 2)
- AKR1C2 (aldo-keto reductase family 1 member C2)
- ALKBH4 (alkB homolog 4, lysine demethylase)
- ATAD5 (ATPase family AAA domain containing 5)
- C14orf93 (chromosome 14 open reading frame 93)
- C1orf159 (chromosome 1 open reading frame 159)
- CAMK1 (calcium/calmodulin dependent protein kinase I)
- CAPN5 (calpain 5)
- CD82 (CD82 molecule)
- CD8A (CD8 subunit alpha)
- CHKB (choline kinase beta)
- CLIC2 (CLIC family member 2)
- CLSTN2 (calsyntenin 2)
- CORO2A (coronin 2A)
- CPPED1 (calcineurin like phosphoesterase domain containing 1)
- CUZD1 (CUB and zona pellucida like domains 1)
- CXADR (CXADR cell adhesion molecule)
- CYP4F11 (cytochrome P450 family 4 subfamily F member 11)
- DHRS3 (dehydrogenase/reductase 3)
- DRC9 (dynein regulatory complex subunit 9)
- DUSP13B (dual specificity phosphatase 13B)
- ELOA2 (elongin A2)
- ENO2 (enolase 2)
- ETAA1 (ETAA1 activator of ATR kinase)
- FAM204A (family with sequence similarity 204 member A)
- FLCN (folliculin)
- GMPR (guanosine monophosphate reductase)
- GNG7 (G protein subunit gamma 7)
- GTF3C5 (general transcription factor IIIC subunit 5)
- H2BC11 (H2B clustered histone 11)
- H3C2 (H3 clustered histone 2)
- HOXC5 (homeobox C5)
- IFI27 (interferon alpha inducible protein 27)
- IFT54 (intraflagellar transport 54)
- IFT70A (intraflagellar transport 70A)
- INF2 (inverted formin 2)
- INO80D (INO80 complex subunit D)
- INPP1 (inositol polyphosphate-1-phosphatase)
- ITGA3 (integrin subunit alpha 3)
- KIF13A (kinesin family member 13A)
- LARP6 (La ribonucleoprotein 6, translational regulator)
- MAP3K1 (mitogen-activated protein kinase kinase kinase 1)
- MBIP (MAP3K12 binding inhibitory protein 1)
- MCOLN1 (mucolipin TRP cation channel 1)
- MFAP2 (microfibril associated protein 2)
- MMP9 (matrix metallopeptidase 9)
- MRNIP (MRN complex interacting protein)
- MTERF4 (mitochondrial transcription termination factor 4)
- NAA80 (N-alpha-acetyltransferase 80, NatH catalytic subunit)
- NEK11 (NIMA related kinase 11)
- NHERF2 (NHERF family PDZ scaffold protein 2)
- NLRX1 (NLR family member X1)
- NPIPB3 (nuclear pore complex interacting protein family member B3)
- OLFML2A (olfactomedin like 2A)
- OXTR (oxytocin receptor)
- PAOX (polyamine oxidase)
- PCYOX1L (prenylcysteine oxidase 1 like)
- PIGZ (phosphatidylinositol glycan anchor biosynthesis class Z (Gwada blood group))
- PIM1 (Pim-1 proto-oncogene, serine/threonine kinase)
- PIM2 (Pim-2 proto-oncogene, serine/threonine kinase)
- PITX2 (paired like homeodomain 2)
- PLD3 (phospholipase D family member 3)
- PLEK2 (pleckstrin 2)
- PRSS22 (serine protease 22)
- QPCT (glutaminyl-peptide cyclotransferase)
- RAB3A (RAB3A, member RAS oncogene family)
- RFTN1 (raftlin, lipid raft linker 1)
- RHPN1-AS1 (RHPN1 antisense RNA 1)
- RPAP1 (RNA polymerase II associated protein 1)
- RPL23AP32 (ribosomal protein L23a pseudogene 32)
- SCAI (suppressor of cancer cell invasion)
- SEMA4A (semaphorin 4A)
- SERPINA5 (serpin family A member 5)
- SLC12A5 (solute carrier family 12 member 5)
- SLC41A3 (solute carrier family 41 member 3)
- SLC44A1 (solute carrier family 44 member 1)
- SLIT2 (slit guidance ligand 2)
- SPAG4 (sperm associated antigen 4)
- TAGLN (transgelin)
- TCTN2 (tectonic family member 2)
- TGFB1I1 (transforming growth factor beta 1 induced transcript 1)
- TIMM50 (translocase of inner mitochondrial membrane 50)
- TM6SF1 (transmembrane 6 superfamily member 1)
- TMEM212 (transmembrane protein 212)
- TMEM45A (transmembrane protein 45A)
- TNFRSF11A (TNF receptor superfamily member 11a)
- TRABD (TraB domain containing)
- TRAPPC14 (trafficking protein particle complex subunit 14)
- TRPV6 (transient receptor potential cation channel subfamily V member 6)
- USB1 (U6 snRNA biogenesis phosphodiesterase 1)
- VEGFB (vascular endothelial growth factor B)
- VGF (VGF nerve growth factor inducible)
- VIPR1 (vasoactive intestinal peptide receptor 1)
- WDR25 (WD repeat domain 25)
- XAB2 (XPA binding protein 2)
- ZBTB48 (zinc finger and BTB domain containing 48)
- ZNF551 (zinc finger protein 551)
- ZNF639 (zinc finger protein 639)
- ZNF862 (zinc finger protein 862)

Set: baclofen-5414
